Organism: Homo sapiens
Source: Enrichr library Disease Perturbations from GEO
Set type: genes differentially expressed in disease samples or models against controls
Resource: http://www.ncbi.nlm.nih.gov/geo/

Up-regulated or higher (288):
MERTK, SNCAIP, PCDH18, NTRK2, ZMAT1, CARD11, PPP1R18, TMT1A, CHD9, SAP25, TIMP4, LOC284336, CDKN1A, ARHGAP12, BBOX1, HOGA1, TAB2, USP3-AS1, SLC12A4, FAM167A, CDON, SPDYE5, RBM47, PER1, BMPR1A,
BAALC, VCAN-AS1, OLIG2, TYSND1, SRGN, TREM2, LRIG1, LOC100288798, SESN2, MS4A6A, SLC4A4, CDHR3, ARHGEF6, LIX1L, ABI3, CFAP70, CRISPLD1, ECM2, MS4A7, ARHGEF40, MSI1, CTSO, CHFR, MSI2, LINC00673,
TDRP, MST1L, WRAP53, DEF6, RASSF4, GIMAP4, AGFG2, HDAC4, TMEM88, ALDH1L2, PPIE, OLIG1, CTLA4, BCL6, RSBN1, DYNLT1, SLA, CDH6, TNFRSF19, MEGF11, KIF7, MFNG, PGF, USP3, ZNF518A,
RRAGD, CC2D2A, ITGA7, ZNF671, SLCO2B1, ARHGAP42, KIF14, PARD3-DT, UST, SCAPER, XRN1, SKA3, MOCS3, MTAP, DCX, BTN3A2, RAB21, BCL6B, RND2, PTPRG, POFUT2, TCF7L1, PEAK1, ANGPTL2, TYROBP,
EPS8L3, ANKFY1, DDX60L, ZNF407, GNB4, SCN3A, TSPAN11, RABIF, KCNN2, PRTFDC1, ANTXR1, SOX4, PVT1, RHBG, CCDC126, GALNT13, CHST11, VSIG4, APCDD1, SEZ6, PELI1, ETV1, MS4A4A, AQP4, ZBTB1,
GRIA2, BAZ1A, DIPK1C, DDAH1, MAFB, BIVM, SLC1A3, GCC1, MTHFD2, NMRAL2P, SLC40A1, PRRX1, DPYSL3, RC3H1, ITPR2, ID3, NFIB, SPARC, KCNQ2, RIN3, DISP1, TAOK3, GNAS, BNIP2, COL4A2,
MAGED4B, HEY1, PLEKHA8, SLC25A18, SCARA3, PDLIM5, ZNF595, BEST3, AKAP13, SETD5, RIMKLB, MASP1, DNALI1, LRRC17, SRI, FJX1, SECTM1, CALCRL, ZNRF3, SFXN2, DLG5, SOX8, KNTC1, TSKU, LEAP2,
ERC1, NCAN, WLS, LOC100129931, TPTEP1, B3GNT5, RAB31, ID4, ADCYAP1R1, ZNF93, PRCP, H2BW2, ELOA, EGFR, LST1, ZNF84, DDR1, GABPB1-AS1, PDE7A, LINC01004, SCAP, ATP6V0A2, STK38L, ZNF805, TENM4,
CCDC80, DCLK2, IRX1, DLL1, SPON1, GLCCI1, MB, REV3L, ZBTB20, HAS3, GADD45B, CSPG5, CHD7, EEPD1, HEY2, NTNG1, KLHL7, CASTOR1, ABCA1, PARP15, IGDCC4, OPHN1, GPR39, ADGRV1, FGF11,
PHLDA1, NUDT4P2, CSF1R, PIBF1, NOTCH1, CACNG4, PXDN, RGMA, ZNF335, NID1, EEF1AKMT3, NME4, MORN4, DUSP1, SELL, OSGIN2, MIR9-1HG, FERMT3, SEMA4B, MCC, LRFN5, KCNMB1, CASP8AP2, SLC15A2, TLE3,
CUL9, CDC42EP4, STRADA, TAB3, KLHL25, MYCN, EWSAT1, IL18BP, ZNF343, MYCL, UHRF1, FLJ45482, BCAN, ADAMTS6, INTS12, STON1, GSTK1, NES, MAPK12, TRIM9, ASCL1, CAVIN2, ARHGEF26, TNFSF13B, TMEM132E,
TRIM25, UBE2C, TMSB15B, EPHB1, MARCKS, DNAJB5, DSE, PAPLN, ZNF350, ZNF300, GFPT2, SLITRK5, TMEM263

Down-regulated or lower (311):
MYO1E, DIRAS1, EXOSC5, OSTF1, ATP2B1, PNMA8B, SEMA4D, LDB3, DCDC2, OCIAD2, OTUD4, CNP, SLC6A15, REX1BD, CCNI2, FBXO27, PPP1R14A, TTBK2, GOLT1A, EFNB2, CBR4, MUC12, CHMP1A, NT5DC1, KCNK1,
PCSK1, ZNF385B, RCAN2, LOC103344931, NEFL, DPYSL5, CBX7, PLS3, HPCAL1, ARHGAP23, CYP26A1, WFDC1, SYNJ2, LINC03040, IGSF8, TPPP3, DUSP3, RASGRF1, SLC25A26, ZDHHC9, ST3GAL4, DEPDC1, PPL, CDK5R2, CYGB,
SMIM10L2A, CIT, UGT8, TMEM268, HSPA2, OPN3, KCNAB2, NDRG1, MCTP1, ERMP1, FZD5, COMMD7, B3GALT2, FBXO2, TPRN, ESYT1, FLNC, GPR88, FAM234B, PIP4K2A, ITPR1, UGT2A3, C8orf88, BMPER, CAP2,
RAB3A, NUCB1, RAB3B, ADAMTS1, UBE2M, COL9A3, PAK1, AKR1C1, RARRES2, TF, CABP1, SEMA3A, DLGAP3, EPHB2, CRLF1, RILP, ERBB3, PARM1, TMEM50B, MYADM, NIPAL3, SH3GLB2, EIF5A2, PPFIA3, PANX2,
OSBPL10, CEP85, CERT1, SVIP, LAMP2, CHN2, CALB1, BCL11A, PRKCE, FOXO4, DYSF, CAMKK2, GRB10, CPQ, GUCA1A, CAMKV, L1CAM, LY6E, TP53INP2, SLC25A46, ONECUT1, RCAN3, BAIAP2L2, RAB38, PLCL1,
RBFOX1, WDR82, LGI2, SMYD2, C14orf119, BASP1, EPHA4, PLEKHA1, LOC101927543, FA2H, ANKRD40, SH3BP5, EPB41L1, INF2, MAN2A1, PKMYT1, TMEM144, SEZ6L2, LZTS1, FBXW7, MAST3, TDRD6, SPOCK2, YPEL2, MUC15,
SWAP70, CBLN2, MAP7, YDJC, MAGEA6, PNKD, RASGEF1A, C1orf115, NRN1, STAU2, RAB11FIP4, SPTBN1, FAM241B, NCEH1, POPDC3, CEND1, ELOVL1, PKP4, TRNP1, NOL4L, TCHH, FAM50B, HCN1, HENMT1, S100A13,
NLK, FLRT2, KIF5B, CDKL2, ZDHHC23, TRIM59, ZNF536, INPP5F, RGS14, MAP3K7CL, SLC35A2, VSIG10L, FGF13, TNFRSF11B, PADI2, PIGT, NFASC, RASSF5, RAB37, PPM1H, KLHL26, SSR4, PLEKHH1, ANKRD33B, OSBPL1A,
TRPM1, MPP2, CARNS1, SLC12A2, ZIM2, PLLP, MAP7D2, RUSC1, FAM241A, SACK1H, ADCY1, GNG3, STK39, CDKN1C, SNCA, COL9A2, SULT4A1, SPINT2, LOC730098, ARMC9, NPTX2, LRP10, DBNDD2, TLNRD1, MOBP,
ADAP1, NINJ2, PDE1B, ABRACL, MOXD1, NPC1, RNF220, MYLK, CDK18, OTP, SYNGR2, LINC00958, DEPDC7, RAB11FIP5, NSF, LDLRAP1, RHOBTB2, USP31, SLC17A7, NRIP1, CYB561, AVPI1, DOCK5, KIFAP3, SLC6A12,
TTR, OSTM1-AS1, LMO4, PSMA5, C10orf90, FCHO1, TMTC2, NPTX1, RGPD2, MYRF, PGBD5, JPT2, ANLN, ANK3, PTPRU, HIVEP3, SLC66A2, CCN3, CA14, MYPOP, THY1, WDTC1, QPCT, ATP13A2, NAPB,
CTPS1, GPR108, LGI3, SMIM5, PEX5L, TPD52, NGEF, CHN1, DBNDD1, MS4A8, FAM174B, DNAAF9, LOC149351, SLC31A2, PRSS16, CHST2, LOC100286986, EML2, HAPLN4, SHTN1, NKAIN2, MRAP2, PAQR6, CLEC2L, GJB1,
RASGRP3, LPAR1, XK, ATP1A1-AS1, FRAS1, KCNC4, SNCG, LMO7, RGS4, NCKIPSD, PPP1R14C

Set: Oligodendroglioma C0028945 human GSE2223 sample 116
Study: GSE2223
